Gene set: MKNK2 knockdown 96h MCF7
Species: Homo sapiens
Database: Enrichr library L1000 Kinase and GPCR Perturbations
Set type: genes differentially expressed after knockdown, knockout, mutation or overexpression of the named gene
Resource: https://clue.io/

Up-regulated or higher (300):
ABHD18, ACTL8, ADAMTS13, ADARB2, AFG2B, AGBL2, AGRP, ALDH6A1, ALDH8A1, ALPK1, ALX4, APEX2, APOBR, APOE, APOL5, APOO, ARFGAP3, ARHGEF7, ASL, ATP2B3, AVPR1A, BIN3-IT1, C1orf174, C1orf54, C3orf36,
CA12, CA7, CARF, CASP2, CBARP, CC2D2B, CCDC40, CCR3, CDC42EP1, CDK10, CDK16, CDKL5, CELSR1, CENPC, CEP164, CFAP74, CHAT, CHMP5, CHPT1, CHRNA4, CHST5, CKB, CNGB1, CNOT3, COLGALT2,
COX16, CPM, CPSF1, CRACDL, CREM, CRHR2, CRLF2, CRYBB2, CXXC1, DBP, DCAF1, DIO3, DIRAS2, DIS3, DKFZP586I1420, DNAH9, DNAI7, DNAJB12, DNASE1, DPH5, DRD5, DSTYK, DTWD1, DTX3, DYNC2I1,
E4F1, EDC3, EI24, EIF2S2, ENTREP2, ENY2, EPCIP, EPHA3, EPM2A, EPN3, EPS15L1, EPS8, ERBB3, ERICH1, ERN1, ESPN, EXTL1, FAM120A, FAM149B1, FBXO24, FBXW4P1, FGF20, FGF22, FLJ11292, FLNB,
FOXE3, FRMPD1, FZD5, GABRQ, GALNT7, GAS8-AS1, GATA3, GCKR, GDF5, GJA8, GJC2, GOLGA6A, GPATCH4, GPR75, GRID2, GRIN1, GRK2, GRTP1, GUCY1A2, GUCY2D, H2AC4, HAP1, HESX1, HEXA, HEYL,
HIPK3, HMGA2, HRH3, HS6ST1, HTR4, IFNA17, IFT56, IGF2R, IKZF1, INTS1, IREB2, IRF8, JAK3, KATNB1, KCNC4, KCNK15, KCNQ3, KIAA1654, KLHL21, KLHL28, KLHL35, KLK13, KRT19P2, KTN1, LATS1,
LLPH, LOC100507164, LOC220594, LPA, LRIT1, MAML1, MAP3K2, MAPK4, MAPKAPK5-AS1, MAU2, MDM4, MED14, MFGE8, MIR600HG, MON2, MPPED2, MRNIP, MSLN, MTHFD2L, MYH14, MYL9, N4BP2L2-IT2, NBR2, NDOR1, NDST1,
NECAB3, NGLY1, NMUR1, NOTCH1, NPY6RP, NR2F6, NRL, NTN3, OPRD1, OR12D3, OR3A1, OTUD7B, P2RX6, PAPOLG, PCDHA9, PCDHGA8, PCDHGB5, PDIA2, PGLYRP1, PHC3, PIGO, PIGP, PLEKHG3, PLEKHJ1, PLPPR3,
PMFBP1, POLL, POR, POU2F3, PPM1E, PPP1R2C, PPP1R9A, PPP6R1, PRB1, PRB4, PRDM11, PRDM8, PRDM9, PRKACA, PRO2964, PRY, PTPRB, PTTG1IP, PYROXD1, RAD9A, RARB, RARS1, RASL12, RBM4, RBMXL2,
RCVRN, RDH16, REM1, RFX1, RHPN1-AS1, RNF185, RNGTT, RO60, ROR2, RPL23AP53, RPL32, RREB1, RSL24D1, RSPH14, RUSC2, SAA4, SACK1E, SCNM1, SCRT1, SF3A1, SLA, SLC1A7, SLC25A1, SLC35A3, SNX16,
SNX29, SORT1, SOX2, SPPL2B, SPRY4, SPTLC3, ST8SIA2, SULT1C2, SYT12, TAX1BP1, TBC1D12, TBC1D22B, TBC1D31, TBCD, TBCE, TEX28, THRA, TIAM1, TMPRSS5, TNKS, TNS1, TRBC2, TREM2, TSFM, TTC1,
TTYH1, UBQLN3, ULK4, UQCC1, USE1, VAMP4, WASHC5, WBP1L, WDR59, WNK1, WNT2B, YWHAH-AS1, ZC3H7B, ZCCHC14, ZFP36, ZKSCAN1, ZNF221, ZNF224, ZNF41, ZNF446, ZNF500, ZNF589, ZNF839, ZNRF4, ZPR1P1

Down-regulated or lower (300):
AAGAB, AARS1, ACOX1, ACOXL, ACTL6B, ADAM20, ADRB3, AGL, AGTR1, AKIRIN2-AS1, AKT3, ALLC, AMACR, ANKRD2, AVIL, BCL7B, BLCAP, BMP1, BMP3, BMP8B, BMPR1A, BPHL, C22orf31, C2orf72, C3orf18,
CABP5, CACNA1S, CAPN11, CAPRIN1, CARD10, CBR1, CBX5, CCDC28B, CCL22, CCNF, CCT8, CD52, CDC34, CDC42BPA, CDC6, CDIPT, CDK13, CDK6, CDKN2D, CHD7, CHMP4A, CHRNA2, CHSY1, CLIC4, CLSTN3,
CLTC, COA7, CRYBG2, CSN1S1, CSNK1G1, DCP1A, DCUN1D4, DDX56, DEF8, DENR, DIABLO, DIPK1A, DNAJC6, DNTTIP2, DOLPP1, DTX4, DVL3, DZIP1, DZIP3, EIF2AK1, EIF4G2, ELP6, ELSPBP1, EMD, ENDOG,
ENSA, FARSA, FASTKD4, FLT3LG, FRMD1, FRMD4B, FRS3, FRZB, GABRB2, GABRG3, GDF15, GLUD1, GMPPB, GNG3, GORASP1, GOSR1, GPR19, GPR3, GPR35, GRM1, GRM8, GRN, GSN-AS1, GSTP1, GTF3C4,
HCN2, HIGD1B, HIGD2A, HOOK2, HOXC13, HRC, HROB, HTR1D, IGLV6-57, ILF3, ILK, IQCE, ITFG1, ITGB5, KANSL1L, KAT2A, KCNH2, KDELR2, KEAP1, KHDC1L, KIF2C, KRR1, KRT8, KYAT1, LARGE1,
LGALS14, LGI2, LHX5, LIM2, LMO7, LMOD1, LOC100129648, LOC399491, LPAL2, LPAR2, LY6G5C, MACF1, MAGEC3, MBNL2, MCM4, MDH1, MEOX1, MEPE, MGAT4C, MIER2, MLH1, MOSPD3, MRPS35, MYH6, MYL3,
MYOD1, NAV2, NCBP2, NCK1, NDUFB6, NEFL, NIN, NISCH, NLRX1, NMBR, NOD2, NPAT, NPHP1, NPY, NR1H2, NRBP1, NSL1, NUDT7, NYX, OAZ1, OIP5, OR10H1, OR52A1, OR5I1, OR7C1,
OSBP, OVOL2, PAGE1, PAK3, PARN, PARP2, PCDHA10, PCYOX1L, PEX1, PEX5, PKNOX1, PPIEL, PPP1R8, PPP4R3A, PRKCA, PROZ, PSMB1, PSMB10, PSMB2, PSMC4, PSMD2, PTAFR, PTPN1, PXN, PYCR1,
QTMAN, RAB25, RAB2A, RABGAP1, RABGGTA, RAD51B, RAE1, RAP2B, RASA4, RASSF2, RBM15B, RBM25, RBM28, RBP3, REEP5, RGS6, RIF1, RNF32, RNMT, RPH3AL, RPL27, RPL34, RPL7A, RPS10, RPS13,
RPS15A, RTCA, SAFB, SCARA3, SCIN, SEC23B, SETD4, SHBG, SLC16A4, SLC19A4P, SLC25A42, SLC35B1, SLC35F5, SLC44A1, SLC5A6, SLC61A1, SLC9A5, SLC9D1, SMCP, SOSTDC1, SPTBN2, SRPX2, SRSF1, STAT2, STK25,
SUOX, TAS2R7, TBCB, TBX5, TCL6, TEX41, TFAM, TFDP3, THAP1, TM2D3, TMEM185B, TMEM9B, TNFRSF25, TP53, TP53I11, TRGV5, TRIAP1, TRIM32, TRIM44, TRPC1, TSR2, TTC4, TUB, TUBA3C, TUBAL3,
TUBB, TUT7, UBA3, UBOX5, UNC119B, UNC50, UPK1A, VIL1, VPS35L, VPS51, VPS54, WDCP, WNT10B, WNT6, YY2, ZDHHC13, ZNF132, ZNF197, ZNF266, ZNF273, ZNF410, ZNF473, ZNF79, ZNHIT1, ZWILCH
